Organism: Homo sapiens
Source: Harmonizome dataset LINCS L1000 CMAP Signatures of Differentially Expressed Genes for Small Molecules
Set type: small molecule perturbation
Association: gene-small molecule associations by differential expression of gene following small molecule perturbation
Measurement: gene expression by L1000 assay

Increased expression (66):
- AKR1C3 (aldo-keto reductase family 1 member C3)
- FOXC1 (forkhead box C1)
- ARHGAP29 (Rho GTPase activating protein 29)
- LAPTM4B (lysosomal protein transmembrane 4 beta)
- OAT (ornithine aminotransferase)
- SORBS2 (sorbin and SH3 domain containing 2)
- MIR22HG (MIR22 host gene)
- CD9 (CD9 molecule)
- SOX4 (SRY-box transcription factor 4)
- CA2 (carbonic anhydrase 2)
- RGCC (regulator of cell cycle)
- CYP1B1 (cytochrome P450 family 1 subfamily B member 1)
- ARPP19 (cAMP regulated phosphoprotein 19)
- ID3 (inhibitor of DNA binding 3)
- SST (somatostatin)
- DUSP14 (dual specificity phosphatase 14)
- TSPAN7 (tetraspanin 7)
- BTG3 (BTG anti-proliferation factor 3)
- SLC5A3 (solute carrier family 5 member 3)
- CXCL9 (C-X-C motif chemokine ligand 9)
- SCGB2A1 (secretoglobin family 2A member 1)
- QPCT (glutaminyl-peptide cyclotransferase)
- TPPP3 (tubulin polymerization promoting protein family member 3)
- MLF1 (myeloid leukemia factor 1)
- MEF2C (myocyte enhancer factor 2C)
- VIM (vimentin)
- GEM (GTP binding protein overexpressed in skeletal muscle)
- POSTN (periostin)
- ZFP36L2 (ZFP36 like 2 zinc finger CCCH-type)
- EGLN3 (egl-9 family hypoxia inducible factor 3)
- PNP (purine nucleoside phosphorylase)
- ID1 (inhibitor of DNA binding 1)
- EMP1 (epithelial membrane protein 1)
- CD59 (CD59 molecule (CD59 blood group))
- CHST15 (carbohydrate sulfotransferase 15)
- S100A10 (S100 calcium binding protein A10)
- PAM (peptidylglycine alpha-amidating monooxygenase)
- ZNF423 (zinc finger protein 423)
- KLF10 (KLF transcription factor 10)
- TFAP2B (transcription factor AP-2 beta)
- ATP1B1 (ATPase Na+/K+ transporting subunit beta 1)
- PLPP3 (phospholipid phosphatase 3)
- S100A8 (S100 calcium binding protein A8)
- FHL1 (four and a half LIM domains 1)
- ENPP2 (ectonucleotide pyrophosphatase/phosphodiesterase 2)
- FABP4 (fatty acid binding protein 4)
- CD1E (CD1e molecule)
- PRKD3 (protein kinase D3)
- ADM (adrenomedullin)
- FAM131A (family with sequence similarity 131 member A)
- ANOS1 (anosmin 1)
- PRR7 (proline rich 7, synaptic)
- ZEB1 (zinc finger E-box binding homeobox 1)
- MCL1 (MCL1 apoptosis regulator, BCL2 family member)
- F11R (F11 receptor)
- 1060P11.3
- GATA2 (GATA binding protein 2)
- EFEMP1 (EGF-like fibulin extracellular matrix protein 1)
- NR4A3 (nuclear receptor subfamily 4 group A member 3)
- MDFIC (MyoD family inhibitor domain containing)
- ENO1 (enolase 1)
- TCF7L2 (transcription factor 7 like 2)
- XIST (X inactive specific transcript)
- CHI3L2 (chitinase 3 like 2)
- HEY1 (hes related family bHLH transcription factor with YRPW motif 1)
- GREM1 (gremlin 1, DAN family BMP antagonist)

Decreased expression (104):
- NR2F2 (nuclear receptor subfamily 2 group F member 2)
- LAMB1 (laminin subunit beta 1)
- LBR (lamin B receptor)
- EIF1AY (eukaryotic translation initiation factor 1A Y-linked)
- BST2 (bone marrow stromal cell antigen 2)
- TOM1L1 (target of myb1 like 1 membrane trafficking protein)
- PCCB (propionyl-CoA carboxylase subunit beta)
- SMC4 (structural maintenance of chromosomes 4)
- HMMR (hyaluronan mediated motility receptor)
- NBN (nibrin)
- DDX3Y (DEAD-box helicase 3 Y-linked)
- BRD8 (bromodomain containing 8)
- AURKA (aurora kinase A)
- ALDH1A3 (aldehyde dehydrogenase 1 family member A3)
- NET1 (neuroepithelial cell transforming 1)
- RPS4Y1 (ribosomal protein S4 Y-linked 1)
- C2CD5 (C2 calcium dependent domain containing 5)
- CIRBP (cold inducible RNA binding protein)
- ANKRD10 (ankyrin repeat domain 10)
- DHCR24 (24-dehydrocholesterol reductase)
- PSIP1 (PC4 and SRSF1 interacting protein 1)
- ANPEP (alanyl aminopeptidase, membrane)
- SLC37A4 (solute carrier family 37 member 4)
- UBE2C (ubiquitin conjugating enzyme E2 C)
- FASN (fatty acid synthase)
- CDC20 (cell division cycle 20)
- ASCC3 (activating signal cointegrator 1 complex subunit 3)
- RBPMS (RNA binding protein, mRNA processing factor)
- ITGB5 (integrin subunit beta 5)
- PIH1D1 (PIH1 domain containing 1)
- ATMIN (ATM interactor)
- USP9Y (ubiquitin specific peptidase 9 Y-linked)
- ACACA (acetyl-CoA carboxylase alpha)
- RXYLT1 (ribitol xylosyltransferase 1)
- RRM1 (ribonucleotide reductase catalytic subunit M1)
- CEMIP2 (cell migration inducing hyaluronidase 2)
- CDK19 (cyclin dependent kinase 19)
- NPEPL1 (aminopeptidase like 1)
- CRYBG1 (crystallin beta-gamma domain containing 1)
- KIF5C (kinesin family member 5C)
- MCM5 (minichromosome maintenance complex component 5)
- MTA1 (metastasis associated 1)
- TUBA4A (tubulin alpha 4a)
- KIF2C (kinesin family member 2C)
- DLGAP5 (DLG associated protein 5)
- RHOT1 (ras homolog family member T1)
- CDK14 (cyclin dependent kinase 14)
- JCHAIN (joining chain of multimeric IgA and IgM)
- AKAP7 (A-kinase anchoring protein 7)
- TPM1 (tropomyosin 1)
- SRSF5 (serine and arginine rich splicing factor 5)
- FXYD3 (FXYD domain containing ion transport regulator 3)
- HERC6 (HECT and RLD domain containing E3 ubiquitin protein ligase family member 6)
- ARFIP2 (ARF interacting protein 2)
- LANCL1 (LanC like glutathione S-transferase 1)
- DMAC2L (distal membrane arm assembly component 2 like)
- PLA1A (phospholipase A1 member A)
- KDM5D (lysine demethylase 5D)
- IRS2 (insulin receptor substrate 2)
- PNISR (PNN interacting serine and arginine rich protein)
- GSS (glutathione synthetase)
- SACM1L (SAC1 like phosphatidylinositide phosphatase)
- SETBP1 (SET binding protein 1)
- FDFT1 (farnesyl-diphosphate farnesyltransferase 1)
- PCNA (proliferating cell nuclear antigen)
- BEX3 (brain expressed X-linked 3)
- HMGCS1 (3-hydroxy-3-methylglutaryl-CoA synthase 1)
- CCNA2 (cyclin A2)
- MRPS30 (mitochondrial ribosomal protein S30)
- LIG1 (DNA ligase 1)
- U2SURP (U2 snRNP associated SURP domain containing)
- KLK2 (kallikrein related peptidase 2)
- SUZ12 (SUZ12 polycomb repressive complex 2 subunit)
- PSMG1 (proteasome assembly chaperone 1)
- SMARCA4 (SWI/SNF related BAF chromatin remodeling complex subunit ATPase 4)
- SLC25A13 (solute carrier family 25 member 13)
- TTK (TTK protein kinase)
- CSE1L (chromosome segregation 1 like)
- TACC3 (transforming acidic coiled-coil containing protein 3)
- TOX3 (TOX high mobility group box family member 3)
- PRC1 (protein regulator of cytokinesis 1)
- SFRP1 (secreted frizzled related protein 1)
- TRPM4 (transient receptor potential cation channel subfamily M member 4)
- NDC80 (NDC80 kinetochore complex component)
- MAGED2 (MAGE family member D2)
- SLPI (secretory leukocyte peptidase inhibitor)
- RFX5 (regulatory factor X5)
- SYNE2 (spectrin repeat containing nuclear envelope protein 2)
- TP53 (tumor protein p53)
- TMEM87A (transmembrane protein 87A)
- AMACR (alpha-methylacyl-CoA racemase)
- NEFH (neurofilament heavy chain)
- PCYOX1L (prenylcysteine oxidase 1 like)
- KDM4B (lysine demethylase 4B)
- PSMD4 (proteasome 26S subunit ubiquitin receptor, non-ATPase 4)
- FAM162A (family with sequence similarity 162 member A)
- F3 (coagulation factor III, tissue factor)
- ACP3 (acid phosphatase 3)
- CD24 (CD24 molecule)
- BUB1 (BUB1 mitotic checkpoint serine/threonine kinase)
- BASP1 (brain abundant membrane attached signal protein 1)
- TARP (TCR gamma alternate reading frame protein)
- UBE3C (ubiquitin protein ligase E3C)
- C1orf116 (chromosome 1 open reading frame 116)

Gene list: BRD-K04546108_JAK3 Inhibitor VI_VCAP_6.0_h_10.0_um
